Organism: Homo sapiens
Source: Harmonizome dataset LINCS L1000 CMAP CRISPR Knockout Consensus Signatures
Set type: gene perturbation
Association: gene-gene associations by differential expression of gene A following perturbation of gene B
Measurement: gene expression by L1000 assay

Increased expression (249):
MAGEA3 CHAC1 GNAS S100A8 KRT7 STXBP2 S100A12 S100A9 SLC38A1 MAGEA12 ASS1 PAN2 ALB ABLIM1 ACKR3 CRP ZYX KRT18 RHOB TXLNA SH3BP4 DNMT3A EHHADH TSPAN4 LIMCH1
DDAH1 PAX6 ACD S100P G0S2 MAGEA1 CRISP3 EIF2S3 TACC3 ALDOA DNAJA3 SLCO4A1 HP RRAGD CASP2 FBP1 MT1H STC2 STC1 MID1IP1 WWC1 GOLGA8A EPB41L4B PLBD1 DEFA4
IL1RN DHRS2 TGFB1 SDC4 GSTM3 FPR1 TCIRG1 MT1G GPI CEACAM6 TM4SF4 KCNJ16 SCD PPBP S100A2 EPHA2 SPINK1 TNIP1 FOLR1 CCDC88A TSPO TIMM22 GPR37 F5 MORC4
TFRC HSD17B2 MT1HL1 ETNPPL COL9A2 HAL CD163 C4BPB VNN2 SH3BGRL3 SLC6A8 HSPA1A ANXA3 ALDH3B2 TPM4 SF3A2 TTR CFD CNN2 RNASET2 IGFBP1 ORM1 FCN1 APOA1 BGN
SLC35G2 UCP2 OPHN1 MMD APOC3 HK2 CTNND2 LOX CXCL8 CPB2 ALDH8A1 NCF2 JUND FCN3 SIM2 PRAME GABRB1 ELANE C9 TUFT1 CD55 INHBE KCNJ15 CAMP ALCAM
CRISP2 PLAAT3 SLC31A2 PHF10 MAGEA11 MB CHI3L1 STK39 SNX7 CEACAM8 GTF3A VTN CYP4F3 ALDOB FST SLC1A1 CPD MPO VNN1 HOMER1 PPDPF GBA1LP SLC7A2 NNMT BTF3P11
XAB2 ERAP2 HPCAL1 C21orf91 FABP4 AHSG CRK ARPC4 ZNF281 SERF2 CDA EXOSC4 PRSS3 CLDN1 INHBB CSK PRKCSH GGCX MT2A TCN1 PRSS21 AP2M1 WASF1 TRIB3 CSF3R
FLOT2 LRP8 ICA1 ABHD5 TREM1 VSIG4 SRPRB NEAT1 AMBP LMO3 ATP2B2 TP53I3 TWIST1 ZFC3H1 ZBTB18 PRSS8 G6PD F9 BCAP31 SCGB2A2 JADE1 DKK1 RANGAP1 PKM LINC00623
DACH1 TPTE F3 EIF3D CIRBP DPP3 SLC38A2 SLCO1B3 VTCN1 MT1X FSTL3 ABCC1 TRABD PSAT1 CDCP1 CTPS1 SYNJ2 R3HDM4 MT1F HMGN3 HSP90AA1 ADGRE5 BSG PDIA3 CST1
BPI CGGBP1 COMP CDV3 ATP5F1E IGFBP4 HGS HTN1 YTHDF1 APOB PRRC2C HYOU1 IL33R BTBD1 KRT19 RBM34 COPS7A SOX9 ODAM SPI1 HSPB1 CDC42SE1 FASN SCD5

Decreased expression (250):
COG7, SPON1, HERPUD1, TUBB2A, MSMB, JCHAIN, HLA-DQA1, MATN2, SFRP1, CYP1B1, CDH1, PLAT, SLAMF7, A2M, RTN1, PRKAR2B, PTPRN2, RPS4Y1, SRC, CPM, WDR7, RARRES1, CXCL13, HOXB2, FRZB,
AZGP1, OAT, BTK, TMEM255A, TSPAN7, JAG1, TGFBR3, BPHL, SLC26A2, TMEM100, ABCG2, SFRP4, RGS1, ADAMDEC1, ARMCX1, SIRT3, SERPINF1, LPAR6, NDNF, NR2F2, RCAN2, XPO7, SLC44A4, NEFH, SRPX,
GCLC, BMP4, PDLIM3, EIF1AY, SORBS1, FCGBP, SERPINE2, PAPSS2, NID1, KRT15, APOD, ITGA4, MS4A12, GNAL, IRF8, CCL5, ZG16, SPRED2, PCNA, NELL2, SEPTIN10, CCL19, DES, PLPP3, MYOF,
WWTR1, PBX3, CRABP2, FABP5, ARHGEF9, IKBKE, WT1, TOX3, TNFRSF17, LSM5, NAAA, SPARCL1, LPAR1, RCBTB2, UCHL1, COL4A5, LGALS2, SKIC3, PTGER3, FAM171A1, EFNB2, NVL, C7, CD177, CETN2,
RAB40B, FGF13, HPGD, SGMS1, CLDN8, PCLAF, APOBEC3G, PEG3, PHLDA2, HNMT, NUDT9, ITM2C, COL3A1, SLIT2, DDX11, AHCYL2, RASL12, NR3C2, ABCA8, ITGA8, NPY1R, GAS1, CALML4, CXCL11, KLK3,
ARMCX2, CTSH, NID2, LYRM4, TMEM131, GUCA2A, RNF167, TMEM14A, TUBA1A, CHKB, ARL3, AKR1B10, ECI2, HIBCH, SNAI2, SLC25A12, GSTA4, CXCL10, PTN, TCTA, TSPYL5, GLO1, OGN, NIPSNAP2, CD48,
MAGED1, SCUBE2, MEIS2, STK17A, AQP8, SELENBP1, CHUK, COCH, MZB1, PLSCR3, COPS4, MAP3K8, TMEM35A, FAXDC2, CCND2, CFAP20, KRCC1, DUSP2, METTL9, MYH10, DEGS1, ITM2A, LGALS3BP, KCTD9, PLXDC1,
MDK, CA4, IL2RG, RTP4, MIA, KLHL27, GUCY1B1, SPAG16, PTPRD, NSMAF, GRIA2, PTPRZ1, MAP2K6, TCF21, COL15A1, CHP2, ID4, GSDME, EDNRA, PLEKHF2, POU2AF1, PDZRN3, CD74, SPRY1, SLC26A3,
CWH43, KIFAP3, KCND3, ADGRA2, VPS35L, GUCA2B, MTMR11, RAI2, GPNMB, CAPG, DMD, EAF2, RRM1, ESR1, ATP5MJ, PLPP1, GIMAP4, TM9SF3, GABRP, KRT81, SYBU, NDN, TNNT1, MICU2, GREB1,
PAK1IP1, RNF144A, LY86, LRRC19, CLCA4, NDUFAB1, ZSCAN18, ANK2, ECM2, COG5, AKR1B1, SLC16A4, CHI3L2, SPARC, CREB3L2, SVIL, EPB41L3, ADH1B, REEP1, EPHX2, ALDH1A2, SEMA3C, CLCA1, CD320, PLAAT4

Gene list: HNRNPAB
heterogeneous nuclear ribonucleoprotein A/B. This gene belongs to the subfamily of ubiquitously expressed heterogeneous nuclear ribonucleoproteins (hnRNPs). The hnRNPs are produced by RNA polymerase II and are components of the heterogeneous nuclear RNA (hnRNA) complexes. They are associated with pre-mRNAs in the nucleus and appear to influence pre-mRNA processing and other aspects of mRNA metabolism and transport. While all of the hnRNPs are present in the nucleus, some seem to shuttle between the nucleus and the cytoplasm. The hnRNP proteins have distinct nucleic acid binding properties. The protein encoded by this gene, which binds to one of the components of the multiprotein editosome complex, has two repeats of quasi-RRM (RNA recognition motif) domains that bind to RNAs. Two alternatively spliced transcript variants encoding different isoforms have been described for this gene. [provided by RefSeq, Jul 2008] (NCBI Entrez Gene Database, 3182)
Link: https://ncbi.nlm.nih.gov/gene/3182
